BD-94-KU93_0.01uM
Homo sapiens, Harmonizome dataset NIBR DRUG-seq U2OS MoA Box Gene Expression Profiles

Dose=0.01uM, Pulmonary surfactant;lysosomal exocytosis targeting GBA (Novartis)

Set type: drug perturbation
Association: gene-drug perturbation associations by differential expression of gene following drug perturbation
Measurement: gene expression by RNA-seq

Increased expression (16):
SIVA1 RPS15A UBA1 BOP1 MICOS13 LGALS1 RPS21 DNAJA1 NDUFA11 COX7C COX8A BLVRB TIMP1 PPP4C RPL18A KRT81

Decreased expression (11):
- LIN9 (lin-9 DREAM MuvB core complex component)
- KBTBD2 (kelch repeat and BTB domain containing 2)
- SEC22A (SEC22 homolog A, vesicle trafficking protein)
- ZKSCAN5 (zinc finger with KRAB and SCAN domains 5)
- CNBD2 (cyclic nucleotide binding domain containing 2)
- POMGNT2 (protein O-linked mannose N-acetylglucosaminyltransferase 2 (beta 1,4-))
- CCN2 (cellular communication network factor 2)
- RRAGD (Ras related GTP binding D)
- HIP1 (huntingtin interacting protein 1)
- TLE2 (TLE family member 2, transcriptional corepressor)
- ANXA10 (annexin A10)
